ERK5-IN-2_KATO III
Homo sapiens, Harmonizome dataset Tahoe Therapeutics Tahoe 100M Perturbation Atlas

ERK5-IN-2 perturbation in KATO III cell line (Tahoe Therapeutics)

Set type: drug perturbation
Association: gene-drug perturbation associations by differential expression of gene following drug perturbation
Measurement: gene expression by RNA-seq

Increased expression (100):
LMO7, EZR, ANXA2, MBNL2, HSP90AA1, SPTBN1, HSPA5, MAML2, FNDC3B, ATXN1, MYOF, ASPH, ZSWIM6, EEPD1, FTH1, PTPRK, EMP1, KLHL29, ANXA1, PPP1R15A, AKAP13, HSP90AB1, AGAP1, TPT1, GDA,
SMAD3, SLC20A2, SEPTIN9, LCN2, MYO1E, MYH9, PLEC, TJP1, RAB7A, GMDS, STAT1, DOCK5, NEDD4L, LRRFIP1, PCSK5, COBL, HNRNPA2B1, PDLIM5, HSPA8, TNFRSF21, GCLC, SPTAN1, SQSTM1, FTL, RPL23,
SIK3, ITGA2, VCL, EFNB2, ERRFI1, NCEH1, EXT1, EFNA5, CALM2, MPRIP, CD55, FNIP1, NFAT5, PTPRN2, IGF2BP2, FGFR2, HDAC9, LAMA4, SH3RF1, INTS6, UBASH3B, APLP2, MACF1, ACTN4, LPP,
RPS12, RASEF, GOLGB1, KLF5, SLCO1B3-SLCO1B7, RPL26, CYP3A5, EEF1A1, SLC38A2, PMEPA1, KRT8, TOM1L2, TXNRD1, ATP11A, SGMS2, EPS8, ASAP2, CTBP2, ITGB1, KLF6, EEF2, BTBD9, RPLP1, IMMP2L, FRMD5

Decreased expression (100):
- NPSR1 (neuropeptide S receptor 1)
- CEACAM5 (CEA cell adhesion molecule 5)
- HSD17B12 (hydroxysteroid 17-beta dehydrogenase 12)
- S100A6 (S100 calcium binding protein A6)
- CEACAM6 (CEA cell adhesion molecule 6)
- H1-0 (H1.0 linker histone)
- ACACA (acetyl-CoA carboxylase alpha)
- SCD (stearoyl-CoA desaturase)
- SAMD12 (sterile alpha motif domain containing 12)
- LYZ (lysozyme)
- CLDN7 (claudin 7)
- INSIG1 (insulin induced gene 1)
- ACSS2 (acyl-CoA synthetase short chain family member 2)
- PDIA3 (protein disulfide isomerase family A member 3)
- WDR45B (WD repeat domain 45B)
- TMEM123 (transmembrane protein 123)
- HMGCS1 (3-hydroxy-3-methylglutaryl-CoA synthase 1)
- CD46 (CD46 molecule)
- RNF43 (ring finger protein 43)
- FDFT1 (farnesyl-diphosphate farnesyltransferase 1)
- ACSL3 (acyl-CoA synthetase long chain family member 3)
- PABPC1 (poly(A) binding protein cytoplasmic 1)
- GPX2 (glutathione peroxidase 2)
- PLS1 (plastin 1)
- MUC17 (mucin 17, cell surface associated)
- THOC2 (THO complex subunit 2)
- MUC1 (mucin 1, cell surface associated)
- TRIM31 (tripartite motif containing 31)
- RAB6A (RAB6A, member RAS oncogene family)
- EPCAM (epithelial cell adhesion molecule)
- XPO1 (exportin 1)
- P4HA1 (prolyl 4-hydroxylase subunit alpha 1)
- PPARG (peroxisome proliferator activated receptor gamma)
- FASN (fatty acid synthase)
- ARL6IP1 (ARL6 interacting reticulophagy regulator 1)
- TAX1BP1 (Tax1 binding protein 1)
- ANKIB1 (ankyrin repeat and IBR domain containing 1)
- SPINT2 (serine peptidase inhibitor, Kunitz type 2)
- GAN (gigaxonin)
- SLC25A36 (solute carrier family 25 member 36)
- PPDPF (pancreatic progenitor cell differentiation and proliferation factor)
- CD2AP (CD2 associated protein)
- PLEKHA5 (pleckstrin homology domain containing A5)
- SKAP2 (src kinase associated phosphoprotein 2)
- ZMYND8 (zinc finger MYND-type containing 8)
- MSMO1 (methylsterol monooxygenase 1)
- C1GALT1 (core 1 synthase, glycoprotein-N-acetylgalactosamine 3-beta-galactosyltransferase 1)
- PRSS3 (serine protease 3)
- GARS1 (glycyl-tRNA synthetase 1)
- EHF (ETS homologous factor)
- ACSL4 (acyl-CoA synthetase long chain family member 4)
- CEACAM1 (CEA cell adhesion molecule 1)
- PFN1 (profilin 1)
- TAF1D (TATA-box binding protein associated factor, RNA polymerase I subunit D)
- ZNF292 (zinc finger protein 292)
- SERP1 (stress associated endoplasmic reticulum protein 1)
- MDK (midkine)
- KLK10 (kallikrein related peptidase 10)
- PIAS1 (protein inhibitor of activated STAT 1)
- KMT2E (lysine methyltransferase 2E (inactive))
- AVL9 (AVL9 cell migration associated)
- ATM (ATM serine/threonine kinase)
- FGFBP1 (fibroblast growth factor binding protein 1)
- CLINT1 (clathrin interactor 1)
- SRP54 (signal recognition particle 54)
- RBPJ (recombination signal binding protein for immunoglobulin kappa J region)
- POTEF (POTE ankyrin domain family member F)
- ZNRF3 (zinc and ring finger 3)
- ARHGAP12 (Rho GTPase activating protein 12)
- BIRC6 (baculoviral IAP repeat containing 6)
- S100A11 (S100 calcium binding protein A11)
- KMT2A (lysine methyltransferase 2A)
- NSD3 (nuclear receptor binding SET domain protein 3)
- CEP57 (centrosomal protein 57)
- ZFP36L2 (ZFP36 like 2 zinc finger CCCH-type)
- NUCKS1 (nuclear casein kinase and cyclin dependent kinase substrate 1)
- NHERF1 (NHERF family PDZ scaffold protein 1)
- SMC4 (structural maintenance of chromosomes 4)
- CHD9 (chromodomain helicase DNA binding protein 9)
- SRSF3 (serine and arginine rich splicing factor 3)
- RALGAPA2 (Ral GTPase activating protein catalytic subunit alpha 2)
- UGGT2 (UDP-glucose glycoprotein glucosyltransferase 2)
- AFTPH (aftiphilin)
- PDS5B (PDS5 cohesin associated factor B)
- WASF2 (WASP family member 2)
- GOLM2 (golgi membrane protein 2)
- SRPK2 (SRSF protein kinase 2)
- ACSL1 (acyl-CoA synthetase long chain family member 1)
- SNX13 (sorting nexin 13)
- PDCD10 (programmed cell death 10)
- LY6E (lymphocyte antigen 6 family member E)
- RAD54B (RAD54 homolog B)
- APOL6 (apolipoprotein L6)
- IDI1 (isopentenyl-diphosphate delta isomerase 1)
- TMEM45B (transmembrane protein 45B)
- ELF3 (E74 like ETS transcription factor 3)
- ITM2B (integral membrane protein 2B)
- STARD4 (StAR related lipid transfer domain containing 4)
- ZMYM2 (zinc finger MYM-type containing 2)
- KRT7 (keratin 7)
